Organism: Homo sapiens
Source: Harmonizome dataset Tahoe Therapeutics Tahoe 100M Perturbation Atlas
Set type: drug perturbation
Association: gene-drug perturbation associations by differential expression of gene following drug perturbation
Measurement: gene expression by RNA-seq

Increased expression (100):
COL6A3, COL6A2, HLA-B, FN1, KCNMA1, PAPPA, HMGA2, MYH9, ADAMTS6, SERPINE1, EIF1, COL1A1, COL6A1, ADM, REV3L, PDGFRB, GREM1, NPTX1, TMSB10, HIPK2, ROBO2, HLA-A, P4HB, ITGA5, TGFBI,
SRRM2, ACTG1, ARHGAP21, B2M, SMAD3, HDLBP, COL5A2, HLA-C, NAV1, HERC4, TM4SF1, TNS1, COL4A2, MMP12, NAV2, GBE1, SGIP1, INHBA, SMTN, PPP1R15A, COL4A1, COL8A1, DHFR, LOC112694756, FMNL2,
MAML3, RPL35A, HLA-E, TMED9, PDE4D, GRIK5, CAVIN1, ENO2, TPT1, SLC6A6, SH3PXD2A, GOLGA2, ASAP1, GANAB, SEMA5A, STC2, FTL, MGST1, COL1A2, IGFBP4, BBS9, ADGRB3, PRRX1, DNER, AXL,
ZBTB20, VEGFA, ABL1, DST, TTC3, IGF1R, MRPS6, TGFB1, MBD5, FTH1, NLRP1, HSPA8, APOLD1, TMSB4X, CALD1, ATXN1, TIMP2, FRMPD4, RNF213, ZBTB38, OXR1, N4BP2L2, SEPTIN9, SUPT5H, PLEKHA5

Decreased expression (100):
- STC1 (stanniocalcin 1)
- MYO10 (myosin X)
- NDRG1 (N-myc downstream regulated 1)
- CXCL8 (C-X-C motif chemokine ligand 8)
- NALF1 (NALCN channel auxiliary factor 1)
- DCBLD2 (discoidin, CUB and LCCL domain containing 2)
- CD44 (CD44 molecule (IN blood group))
- FNDC3B (fibronectin type III domain containing 3B)
- ASPH (aspartate beta-hydroxylase)
- SPAG9 (sperm associated antigen 9)
- ITGA2 (integrin subunit alpha 2)
- PLOD2 (procollagen-lysine,2-oxoglutarate 5-dioxygenase 2)
- NAMPT (nicotinamide phosphoribosyltransferase)
- ERO1A (endoplasmic reticulum oxidoreductase 1 alpha)
- MT2A (metallothionein 2A)
- HSPA5 (heat shock protein family A (Hsp70) member 5)
- VIM (vimentin)
- LDHA (lactate dehydrogenase A)
- HSP90AA1 (heat shock protein 90 alpha family class A member 1)
- ITGB1 (integrin subunit beta 1)
- UACA (uveal autoantigen with coiled-coil domains and ankyrin repeats)
- TFPI (tissue factor pathway inhibitor)
- ELL2 (elongation factor for RNA polymerase II 2)
- TIMP1 (TIMP metallopeptidase inhibitor 1)
- MAP4K4 (mitogen-activated protein kinase kinase kinase kinase 4)
- RPS2 (ribosomal protein S2)
- CLTC (clathrin heavy chain)
- GAPDH (glyceraldehyde-3-phosphate dehydrogenase)
- MMP1 (matrix metallopeptidase 1)
- LIMS1 (LIM zinc finger domain containing 1)
- CCND1 (cyclin D1)
- PKM (pyruvate kinase M1/2)
- FRMD4A (FERM domain containing 4A)
- MSN (moesin)
- EMP1 (epithelial membrane protein 1)
- RTN4 (reticulon 4)
- SLC2A3 (solute carrier family 2 member 3)
- POTEF (POTE ankyrin domain family member F)
- MMAB (metabolism of cobalamin associated B)
- UBA6 (ubiquitin like modifier activating enzyme 6)
- MYO1B (myosin IB)
- CALM1 (calmodulin 1)
- RAI14 (retinoic acid induced 14)
- EIF4G2 (eukaryotic translation initiation factor 4 gamma 2)
- ZNF292 (zinc finger protein 292)
- PALM2AKAP2 (PALM2 and AKAP2 fusion)
- ZEB1 (zinc finger E-box binding homeobox 1)
- WNT5A (Wnt family member 5A)
- ACTR2 (actin related protein 2)
- NFKB1 (nuclear factor kappa B subunit 1)
- KMT2E (lysine methyltransferase 2E (inactive))
- NUMB (NUMB endocytic adaptor protein)
- MAP4 (microtubule associated protein 4)
- CALM2 (calmodulin 2)
- IL6ST (interleukin 6 cytokine family signal transducer)
- PNRC1 (proline rich nuclear receptor coactivator 1)
- KTN1 (kinectin 1)
- CD59 (CD59 molecule (CD59 blood group))
- PTPN12 (protein tyrosine phosphatase non-receptor type 12)
- ENO1 (enolase 1)
- IER3 (immediate early response 3)
- ETS1 (ETS proto-oncogene 1, transcription factor)
- SPRY4 (sprouty RTK signaling antagonist 4)
- HIF1A (hypoxia inducible factor 1 subunit alpha)
- SEPTIN7 (septin 7)
- MAP4K5 (mitogen-activated protein kinase kinase kinase kinase 5)
- TAX1BP1 (Tax1 binding protein 1)
- DSPP (dentin sialophosphoprotein)
- BPNT2 (3'(2'), 5'-bisphosphate nucleotidase 2)
- CAV1 (caveolin 1)
- P4HA1 (prolyl 4-hydroxylase subunit alpha 1)
- ERRFI1 (ERBB receptor feedback inhibitor 1)
- MED13L (mediator complex subunit 13L)
- HAS2 (hyaluronan synthase 2)
- PRKDC (protein kinase, DNA-activated, catalytic subunit)
- HSP90AB1 (heat shock protein 90 alpha family class B member 1)
- QKI (QKI, KH domain containing RNA binding)
- ANXA5 (annexin A5)
- IPO7 (importin 7)
- USP34 (ubiquitin specific peptidase 34)
- RBPJ (recombination signal binding protein for immunoglobulin kappa J region)
- YME1L1 (YME1 like 1 ATPase)
- MORF4L2 (mortality factor 4 like 2)
- AP3B1 (adaptor related protein complex 3 subunit beta 1)
- ITGAV (integrin subunit alpha V)
- MAP1B (microtubule associated protein 1B)
- PABPC1 (poly(A) binding protein cytoplasmic 1)
- AKAP12 (A-kinase anchoring protein 12)
- ZFAND3 (zinc finger AN1-type containing 3)
- VPS13A (vacuolar protein sorting 13 homolog A)
- PFN1 (profilin 1)
- SRGN (serglycin)
- ADAM9 (ADAM metallopeptidase domain 9)
- GLIS3 (GLIS family zinc finger 3)
- TRAM1 (translocation associated membrane protein 1)
- SEPTIN11 (septin 11)
- ZNF207 (zinc finger protein 207)
- SPTBN1 (spectrin beta, non-erythrocytic 1)
- NPM1 (nucleophosmin 1)
- MXI1 (MAX interactor 1, dimerization protein)

Gene list: Cabozantinib (S-malate)_hTERT-HPNE
Cabozantinib (S-malate) perturbation in hTERT-HPNE cell line (Tahoe Therapeutics)
